Clomiphene-250 mg/kg in CMC-Rat-Liver-1d
Rattus norvegicus, Enrichr library DrugMatrix

Set type: genes differentially expressed in rat or human cells and tissues after a compound
Resource: https://ntp.niehs.nih.gov/drugmatrix/

Up-regulated or higher (304):
Rpsa, Rack1, Eif3h, Cbs, Acadl, Apoe, Decr1, Lrpprc, Haao, Mrpl30, Psma6, Psmc1, Cnn3, Cope, Erlin1, Dhrs1, Exosc5, Pccb, Ncl-ps1, Adi1, Mpp1, Osgin1, Ntmt1, Cmc1, Gamt,
Acat1, Spp2, CES5, Retsat, Pkp2, Tnf, Dsp, Alad, Inmt, Npm1, Asgr1, Eef2, Nedd8, Gne, Psme1, Stac3, Fmo1, Eif2s1, Cyp2c6, Slpi, Macrod1, Eef1b2, Acaa2, Sdc2, Cyp2e1,
Fam32a, Eif3a, Hrg, Gadd45a, Bri3, Masp2, RGD1564906, Tmed9, Bsg, Mtarc1, Cyp1a2, Psmb7, Rpl10, Mlycd, Plekhb1, Cd63, Kdelr1, Pdrg1, Grpel1, Eif4e2, Nme3, Pgcka1, Sparc, Nsa2, Ahcy,
Rps8, Usf2, Enpp2, Mrpl27, Sars1, Pttg1ip, RT1-Da, Rnd2, Eif3g, Rpl12, Urah, P4ha2, Ca3, Usp3, Acox1, Trappc6a, Etfb, Emc3, C9, Apoa1, Jade1, Acaa1b, Ccs, Ncln, Cyp3a9,
Cyp3a18, Psmc4, Hspa8, Plbd2, Comtd1, Rpl32, Reep6, Eif2s2, Orm1, Il33, Sod1, Vtn, Tmem14c, Ubl4a, Gpat4, Hsd17b2, Prdx1, Cmbl, Rps11, C1qb, Gclm, Cpt2, Ifrd2, Triobp, RGD1309362,
Dohh, Ttn, Ybx1, Lamp1, Tpt1, Dgcr6, Nherf1, Slc37a4, Cops4, Lyve1, Pfkfb1, Xylb, Tmem223, Ace, Nr0b2, Ap2m1, Creg1, Rps10, Mat1a, Pxmp4, Pigr, Tst, Itih3, Ttc19, Csde1,
Sephs2, Rpl39, Rps17, Naxe, Gstp1, Prodh2, Psmd3, Txndc15, Ak3, Crym, Fuca1, Nit1, Slc25a3, Serping1, Cyp4f6, Nudt4, Dnlz, Psma4, Dcxr, Apoa2, Isyna1, Snrnp25, Mbd3, Rpl29, Nop9,
Cisd3, Sgta, Psmc2, Ndufb7, Gstt3, Puf60, Mrpl18, Adh4, Grhpr, Psmd4, Mtarc2, Psmd13, Msrb1, Ang, Wdr12, Psme4, Azgp1, Rnaset2, Aif1, Sds, Coq3, Dynll2, Mpst, Ppie, Hprt1,
Ptgis, Slc22a1, Dph3, Esd, Slc22a18, Pkdcc, Lrrc42, Ccdc86, Gars1, Mterf4, Eif4a1, Pdlim1, Ephx1, Bola1, Mmp14, Rdh16, Use1, Eef1g, Ibsp, Exosc4, Rpl6, Atp5po, Timm13, Dhrs7, Cox19,
Naxd, Hp, Cyp2c22, Asgr2, Slc25a30, Plpp2, UGT1A6, Plpp3, Rnf130, Rps3a, Sdf4, Itpa, Tpsb2, Mrpl9, Mecr, Glyatl2, Alb, Stard10, Pgap2, Pnpla2, Rpl10a, Ddx24, Isca1, Cd74, Agt,
Serpina3c, Rbp1, Rps19, Nop53, Npc2, Akr1a1, Slc25a33, Jtb, Asb8, Tyrobp, Upb1, Map2k5, HSD3B, Pon1, RGD1561181, Klf9, Vdac3, Cpn1, Polr2i, Fcgrt, Tpcn1, Cdo1, Clpp, Wbp1l, Klkb1,
Hexa, Slc22a7, Cox5a, Cyp3a23-3a1, Cideb, Tcp1, Rps6, Tsku, Tmem205, Rex1bd, Bzw1, Psmd2, Pgls, Nubp1, Net1, Inpp5d, Rps15, C1qa, Uox, Cuta, Acads, Psme2, Ilk, Kmt2b, Cavin3,
Nudt16, Jagn1, Psmb3, Ndufa3

Down-regulated or lower (296):
Acsl4, Ssr3, Acsl3, Nsdhl, Serpina10, Arhgef19, Lhpp, Txn1, Col18a1, Shmt2, Abtb2, Hnrnpk, Asic3, Pts, Mrpl53, Serbp1, Sumo3, Nrep, Bkgd, Apoc1, Kcna2, C4bpa, Acox2, Gda, Smim14,
Ppa1, Depp1, Rab38, Mrps5, Slco1a1, Arf4, Prodh1, Ndufb5, Mgst1, Zfand6, Pnrc1, Lsm5, Cycs, Spcs3, Rmnd5a, Cpb2, Txnip, LOC120101643, Ccdc47, C5l1, Ugp2, Tubb4b, Ivd, Gk, Tacr1,
Apoa5, Sult1a1, Gldc, Icam1, Cisd1, Coa5, Ddc, Mbl1, Eif5, Cdc50a, Tln2, Sccpdh, Ldha, Apcs, Prdx4, Nr1h4, Hnrnpm, Banf1, Bmal1, Sec22b, Sc5d, Ugt2b15, Cxcl12, Gnpnat1, Sypl1,
Manf, Pxmp2, Oas1k, Cdc42, Hsd17b12, Msmo1, Glul, Wfdc2, Acss2, C4bpb, Pecr, Akap4, Uqcc2, Fabp7, Sert1, Pdia4, Tent2, G0s2, Hadh, Glod5, Tbca, Pcca, Ldhd, Cela1, Pop5,
Ugdh, Ran, Dio1, Vkorc1, Cdh17, Sdhd, Oaf, Notch2, Dapk1, Suclg1, Pgap6, RGD1565157, Myh9, Myadm, RGD1565889, Gsta2, Marchf6, Timm23, Kgd4, Uqcrh, Smad5, Fndc3a, Atp5f1c, Cyp2c11, Tat,
Clpx, Vmp1, Pfdn5, Phb2, P4hb, Scp2, Sdhb, A2m, Sult1e1, Gbe1, Serpini2, Snx3, Atp5mc1, Snw1, Echs1, Serpina3m, Ppp1r3c, Lman1, Sub1, Kank1, Atp5f1a, Tsc22d1, Xpc, Hspe1, Cstb,
Akr1d1, Vps51, Tram1, Bckdhb, Plg, Pah, Hsd17b10, Atp5mc2, Srd5a1, Pklr, Avpr1a, Tfam, Amfr, Zfp36l1, Rida, Fcna, Creld2, Immt, Trpm7, Tmed2, LOC679725, Cdh1, Sec11a, Clk4, Gnmt,
Ndufv2, Cggbp1, Acadvl, Mpc1, Ssr2, Lrp1, Tmem256, Fads2, Abcc6, Ctsc, Mrpl15, Tfrc, Ubl3, Fads1, Uso1, Pfdn1, Gstm1, Gsta3, Hao2, Rpl35a, Ebp, G6pc1, Kynu, Lage3, Gdi2, Ctsh,
Gls2, Cth, Tgoln2, Selenop, Serp1, Havcr1, Tspan12, C1qbp, Cmpk1, Aldh6a1, Ldhal1, Ndufa5, Pgk1, Plin3, Rnase4, Gc, Dhtkd1, Enpp3, Rps20, Map4k3, Ssx2ip, Comt, Lamtor2, Pmvk, Tmed7,
Serpina3n, Mrfap1, Rnf8, Pnp, Slc38a3, Atp1b1, Aldh3a2, Selenof, Pck1, Nlgn2, Rarres2, Kdelr2, C1s, Hsd17b6, Ccl6, Slc16a1, Tmem176a, Nfe2l2, Dstn, Nit2, Adora3, Sdcbp, Ephx2, Dusp11, Gckr,
Cp, Psmb4, Acly, Cept1, Arap1, Itih4, Sec23b, SULT1C1, Ndufb8, Acsl1, Ankrd13c, Fasn, Rnf10, Insig2, Adh1c, Cyp2f4, Atp5pb, Abcb11, Khk, Ethe1, Nptxr, Cfi, Crot, Hspa5, Fgb,
G3bp2, Inhbe, Hmga2, Pdia3, Galnt11, Slc10a1, Abi1, Pemt, Slc19a2, Copa, Akr1c14, Dexi, Mcee, Auh, Slc2a2, Aadac, Canx, Ei24, Atp5mc3, Sod2
